Set: RPS6KB1
Species: Homo sapiens
Database: Harmonizome dataset LINCS L1000 CMAP CRISPR Knockout Consensus Signatures
Description: ribosomal protein S6 kinase, 70kDa, polypeptide 1. This gene encodes a member of the ribosomal S6 kinase family of serine/threonine kinases. The encoded protein responds to mTOR (mammalian target of rapamycin) signaling to promote protein synthesis, cell growth, and cell proliferation. Activity of this gene has been associated with human cancer. Alternatively spliced transcript variants have been observed. The use of alternative translation start sites results in isoforms with longer or shorter N-termini which may differ in their subcellular localizations. There are two pseudogenes for this gene on chromosome 17. [provided by RefSeq, Jan 2013] (NCBI Entrez Gene Database, 6198)
Link: https://ncbi.nlm.nih.gov/gene/6198
Set type: gene perturbation
Association: gene-gene associations by differential expression of gene A following perturbation of gene B
Measurement: gene expression by L1000 assay

Increased expression (250):
HSPA1A, CXCR4, IGFBP5, XIC, MGLL, PERP, TFF1, MMP1, DSP, MX1, IFI27, CYBA, ISG15, IFIT1, KLK11, RTN2, TFF3, AOC1, ITPKB, TIMM22, SORBS2, HTRA1, TXN, STC1, PTPRE,
NT5E, KLK10, ACKR3, MAFB, MMP3, ITM2C, RPS27L, OLFM4, SPOCK1, SH3BP4, GJA1, CAB39, CCL20, CLTB, KIT, GAPDH, CXCL8, TSPAN1, ITGA6, HERC6, ABCA1, BTF3P11, LY6E, SATB2, EMP1,
HMG20B, MKNK2, GADD45A, KRT15, MMP12, LRP4, TFPI2, PLEKHA5, NRCAM, BAG3, FBN2, IFI6, SH3YL1, CDH1, THBS4, MAL, CRYBG1, QPCT, SNAI2, DPP4, TUBB2A, FTH1, HSPH1, TCIM, ATP2A3,
PTK2B, CAMK2N1, ECM1, IL6ST, PYCARD, VEGFA, ARL4C, S100A11, MICAL1, TOR1A, GSTP1, SCGB2A2, DDX21, TCN1, GLOD4, CDKN1A, KCTD12, H2BC12, GSN, EEIG1, IL1R2, PLK2, DENND1B, TLE5, HMGCS2,
KIAA0930, TSPO, GRN, ADAP1, LCN2, FXYD3, CYP3A5, SRPX, CTSZ, YPEL5, CREB3L1, CRYL1, GPX4, CD9, LGALS4, MVP, FOXG1, ZC3HAV1, TGFA, VDAC1, FGF1, PAPSS2, PLXNA1, TFPI, CHGA,
EDN3, HSPA2, CALD1, BPIFA1, IPO13, FHL2, CNTN1, CAPG, TNNT1, ABCB1, CEACAM1, HIGD2A, BASP1, GLUD1, CRYAB, TRAPPC6A, MBOAT7, IL1R1, AMDHD2, WNT5A, SLC7A11, SGK1, SERPINB2, PTCH1, TNIP1,
SMAD7, WNT5B, COL6A2, ANXA1, PDLIM4, JUNB, UBE3C, GULP1, MAB21L2, GNG12, RAMP1, DBN1, OPHN1, SOX4, TP53TG1, FLNA, LONP2, HSPB1, GDPD5, ATP1B1, ACAT2, TGFBR2, LSR, COL15A1, IRF6,
FGFBP1, PLSCR4, PLCB3, COG2, KCNF1, PTPRN2, ATP5F1D, GPX3, CCNG2, ISG20, UCP2, PXDC1, C2CD2, TBX3, RIMS2, FGFR3, IFIH1, TPM1, SDS, GNG11, TM9SF3, CEMIP, ATP6V0E1, FARP1, CYP27B1,
DST, HEBP2, SCN3A, CTSA, BBLN, IRF7, ABHD2, COL4A1, ARMCX1, SPINK4, APOD, PARP12, OAZ1, PABPC4, PGAP6, EYA2, PPP3R1, DES, ROBO1, ZBTB18, IFIT3, RGS20, CAPN3, COX5B, GADD45B,
PDE2A, MAPK13, LOXL1, SP110, SAT1, GNA11, SPINT1, UGDH, PXDN, PPP6C, MFAP2, GPR137B, CENPE, RALB, MYO6, CMPK1, ANXA4, RIMBP2, UQCR11, CLIP2, ZMYM2, CALB1, DKK3, FSCN1, GNAQ

Decreased expression (249):
CXCL9, NUP85, MRPL12, MAGEA3, CCDC47, PSMD10, EREG, FASN, CHEK1, TSPAN13, JMJD6, SIRT3, POLG2, MRPL58, S100A9, JPT1, S100A8, CDR2L, JCHAIN, MRPS7, EIF4A3, WT1, F13A1, FUS, FOLR1,
IDO1, SFN, IL13RA2, SNX10, CXCL10, CLU, CLGN, NARF, NOL11, LAPTM4B, CDC20, H1-0, EIF1AY, AMZ2, IL18, PRPF19, HMBS, CHN1, PRIM1, KDM5D, DNAJA3, CPVL, SELENOP, CYBB, FAM216A,
TLK2, NAA15, ODC1, NME1, GZMA, ITGBL1, MCM2, HILPDA, PFAS, NR2F1, GGA3, PRR15L, SEMA3C, MRPS16, DDX10, MCAM, PPM1D, HLTF, ACOX1, CENPU, GZMB, GANAB, PLBD1, SFTPD, HGS,
CSNK1D, C1QA, CREB1, MXRA7, CDC6, EPAS1, C1QB, MAST2, BIRC5, PARP2, XK, DNAJC12, GRB2, PDZD2, HPGD, GBP1, TK1, COL4A5, RDX, AIF1, NAT10, COL4A6, RCAN2, C3, CPE,
TOP2A, NUP107, EGR2, PRMT3, CST7, GSTT1, PTK2, ELOVL6, FN3KRP, LDOC1, APMAP, KPNA2, TIMELESS, HSD11B1, STT3A, NEAT1, GZMH, LRIG1, MICAL2, SAP30BP, CENPX, IMPDH2, MET, EXOC7, ALOX5AP,
PRKAR1A, NUP88, SAP30, SFTPB, NSF, SORL1, PTN, SERPINB9, SIDT2, DDX42, ABCB6, SERPINI1, CCNA2, CD8A, CP, SLC16A1, SGCB, CD40, NMU, EDNRA, GPD1L, OXLD1, HOXB6, PYCR1, ATP7A,
GPRC5A, ENPP1, CPB1, HOPX, PSMD12, KCTD2, FCGR2A, TRIM37, AIM2, COIL, RPIA, FABP7, ZWILCH, TBL1X, DHX40, PCNA, BANK1, GIMAP6, SRPRA, ALDH1A2, TFAM, TTC27, DPAGT1, TRMT11, RHOH,
B3GNT1, LLGL2, RNF167, CANT1, RAD51C, CCL4, PSMC5, RHOA, TSPAN8, DUS1L, SEPTIN9, FEN1, TLR2, SMARCE1, ENPP4, RPN2, SNRPB, MAGEB2, PGC, POP4, ZBTB16, COPS7A, TLR1, GEMIN2, CX3CR1,
MCM3, DCXR, ENO1, TYMS, KANK2, HSPA4L, ID1, TRAPPC4, RAB40B, FGG, IL2RB, KLRK1, TIPIN, TUBD1, MAP7, P4HB, WDR41, SUPT4H1, CASC3, SLC25A14, CRADD, NUCKS1, BNIP3, ADSL, THOC2,
PDXK, GART, C5AR1, IFT57, EFHC1, DHRS2, RGCC, MRPL24, PTRH2, TFR2, LTBP1, RHOBTB3, SSRP1, CLEC7A, PBX1, HMGB2, CADPS2, BAG2, OGFOD3, PUS3, IFT46, PFN2, NPLOC4, DHRS3
